Set: Ipatasertib_KATO III
Species: Homo sapiens
Database: Harmonizome dataset Tahoe Therapeutics Tahoe 100M Perturbation Atlas
Description: Ipatasertib perturbation in KATO III cell line (Tahoe Therapeutics)
Set type: drug perturbation
Association: gene-drug perturbation associations by differential expression of gene following drug perturbation
Measurement: gene expression by RNA-seq

Increased expression (100):
DSPP MBNL2 GAPDH RPS6 MACC1 FTL SYNE2 AKAP9 VEGFA AGAP1 LCN2 IMMP2L MACROD2 TMC5 RPL35A RAD51B PTPRK FTH1 PRELID2 TBL1XR1 RPL23 IFI27 ATF5 NAALADL2 B2M
ARHGEF12 CNKSR3 TNS3 ARID5B ATRX BPTF GFPT1 MTUS1 FOXP1 N4BP2L2 MBNL1 RALGAPA2 EIF2AK2 BCAS3 RPS25 SORL1 RPS8 TMEM45B ATP8B1 ALCAM CDK19 TNRC6B ZKSCAN1 BBS9 PABPC1
RPLP1 RPS19 PRKN NUPR1 TOP2A ANXA4 EXT1 RBM47 FAAH2 RPS12 IFI6 PLCB1 TBC1D5 DSTN TXNIP ZNF395 ZBTB20 RPL30 GNGT1 PCM1 NEDD4L RPL19 NDRG1 ERN1 ZNF292
LPP ITGB8 PHF3 RPL39 NFIB MYH9 EEPD1 POF1B SORBS2 PIAS1 TMEM123 PCBP2 CAMK2D LLGL2 SLC22A23 AUH EXOC4 UBE2H WWOX LURAP1L EEF1G COBL HKDC1 ZNF148 ZC3H12B

Decreased expression (100):
HSPA5 GMDS NPSR1 CEMIP HSP90B1 HSD17B12 CEACAM5 EMP1 LMO7 PDIA4 H1-0 CEACAM6 KRT18 FGFR2 EHBP1 CD55 KRT8 FLNB SCD CANX ZFAND3 WARS1 DDX5 TFRC FRMD5
HYOU1 ACACA PRKCA SLC6A14 LAMB3 SLCO1B3 HDAC9 FAT1 GARS1 ITGA2 PTPRN2 ATP1B1 FNDC3B SLCO1B3-SLCO1B7 YWHAZ TOP1 HMGCS1 BCL2L1 MTHFD1L RBM39 CLTC TNIK ECT2 STAT1 CEACAM1
ANLN ARHGAP32 CAPN8 CYP3A5 FDFT1 ITGA6 GPRC5A ANXA2 PMM2 CDK6 ACSL3 CCDC47 MSMO1 PLSCR1 CD46 IRF1 ACSL4 TMPRSS4 DNAJC3 PKP4 CCNL1 ARHGAP26 TANC1 KDM3A DLG1
KRT7 FASN SETX TAF1D OSBPL10 FBXW7 TMSB4X TRIO SRPRA ARHGAP29 ACSS2 EZH2 PSD3 HDLBP BRAF TRA2A MYL12A HLA-C HNRNPH1 SH3D19 TNFRSF10B MUC17 NPC1 EIF4A1 ASNS
